IL15
Organism: Homo sapiens
Source: CytoSig, expression response to cytokine treatment

Most responsive genes, best first:
1. Up: PIM1, DUSP5, PTGER2, CHAC1, RGS16, PIM2, BCAT1, UXS1, SOCS3, MAMLD1, CTSL, TXN, HSPA13, TPM4, ADAM19, METTL1, PPIF, CMTM6, AGPAT4, MT2A, SLC7A11, SLC39A8, PANX1, YRDC, RIPK2, RAC2, NIP7, XBP1, DNAJA4, NAB1, VAMP4, PLAGL2, YES1, EHD4, KAT2B, PSAT1, MANF, GSR, DNAJB9, IER3, ARF4, SUSD6, IER5, ATF4, SOS1, MRPL52, GPR137B, HIGD1A, SEC61B, DDIT4, ADO, PDE4DIP, NFKB2, CD59, NAMPT, PLPP1, B3GNT2, TANK, B4GALT5, TUBB4B, ABCC1, POLR3D, DDX21, GRPEL1, VDAC1, HIVEP2, EGR2, ODC1, CDKN3, NOLC1, HIVEP1, TRIB3, HEG1, CALU, UPP1, PDSS1, ACSL1, EGR3, DRAM1, MTHFD2, SEC61A1, HSP90AB1, DPH2, TDRD7, GCLM, DNAJA1, SLC39A6, SHMT2, POMP, SEC24D, AHR, HSPB1, PGAP1, DCP1A, CLIC4, WDR43, SDC4, TNFAIP8, TAF13, PCK2, AP4S1, LAPTM4B, TUBB, MSMO1, NFKB1, TAF1A, SLC1A5, ARSB, ORMDL2, MCL1, SEC61G, CSTB, SLC3A2, TSPAN13, UAP1, MYL12A, IRF1, ABCC4, ACP2, CASP4, CBFB, NFKBIA, RRP15, ATP1B3, SPCS3, PPA1, RRAS2, EIF4G3, PDCD11, PUS1, CSF1, NEMP1, RBM3, TP53BP2, KIF3A, CDK4, RAB8B, MT1X, TMED2, COX7A2, HSPH1, BTG3, P4HB, BET1, PAICS, UBE2S, NRAS, LYRM4, MAP4K4, PRKX, NXT2, UBE2N, DLD, GNA12, WSB2, NFKBIB, GTF2E2, ATP8B2, PDGFA, NDUFAF4, NOP16, PFDN2, AGK, B4GALT2, MLX, GLS, NQO1, SRP19, EI24, KDELR2, GTF2H3, TNIP1, LGALS1, ECE1, MRPS17, SNRPB, USP32, PIGV, EIF1, PSMB7, S100A6, RSL24D1, RASA2, EIF2S2, RMND5B, DMWD, TXNDC9, MMD, BPGM, NFE2L1, ERP44, PPRC1, NPM3, TWF2, COLGALT1, LMAN1, SNRPD1, MYBBP1A, TIMM44, SLC29A1, CYFIP2, RTCA, UBE2J1, CCT4, MAK16, APEX1, STT3A, PSMC3, SAR1B, GABPB1, TAF4B, UGCG, ADAM17, BTG2, IKZF4, RAB5A, ELK1, MTMR2, PSMD14, SLC35E1, GRK6, TFG, ILF3, TAF1B, C1RL, PFN1, SFPQ, PFDN1, ADARB1, SACS, SFXN1, MAPRE1, SRM, IGF2R, EIF5A2, KIF3B, GOT1, OSBP, LRP12, XIAP, VCP, CD47, SAMHD1, NUP58, HK1, CCT2, NMI, PSMD11, SMG9, AP1S2, ADPRH, SLC33A1, MPZL1, ETF1, PMM2, MAFG, ARCN1, HSPA9, LIMA1, TRIB2, RBMS1, PER2, SEC23B, REXO2
2. Down: RGS2, NR1D2, CXCR4, ZFP36L2, MXI1, TRIT1, TGFBR2, CRTAP, CCNB1IP1, MPHOSPH9, MBTD1, TRAM2, KLHL24, ITGAE, PLD3, TCEAL1, HMGN3, CYBRD1, CALCOCO1, PHYH, IFFO1, TNFAIP3, WWP1, ADD3, HSD17B11, SMIM14, INSIG1, PPP2R5C, DGKD, UVRAG, GCNT1, HDAC5, XPC, ECI2, TMLHE, PBX3, BLVRB, PAN2, WBP1L, ZRSR2, PCYOX1, TMX4, BDH2, HMGB1, HMGB2, HSD17B8, PARP4, SLC38A6, GRN, ADK, DYRK2, NQO2, AGTPBP1, NUP85, SLC29A3, C11orf1, PIK3R1, IGF1R, TNRC6B, BRD3, PEX11B, CNPY3, GGA2, NAA40, NNT, BBS10, PARP8, EAPP, BTN3A1, UTRN, BTD, ITGB3BP, FAM216A, MBIP, TBC1D4, MAPKAPK5-AS1, TSPYL1, CDKN2C, ARHGEF6, PTCD3, TMEM19, CHEK2, FOXO1, BTN2A2, CEP68, SSBP2, ALAD, ATG9A, AAMDC, BOLA1, TPCN1, SIGIRR, ZNF83, ATP10D, WIPI2, MAP2K5, IFIT2, PDPR, HADH, OXCT1, PCMTD2, RECK, C1GALT1, APMAP, CDIPT, JMJD1C, VPS45, PGM1, TFDP2, KLF12, ZNF354A, DEPTOR, COG4, BAG4, CHST12, AKAP10, C2orf68, YPEL5, OSBPL11, SMC2, CITED2, MKRN1, RCBTB2, INTS7, ULK1, THYN1, TBC1D15, SYTL2, ZNF43, PHKA2, ZNF33B, PSIP1, ZNF266, SUOX, UBA3, OSGEPL1, HMGN2, ISCA1, XYLT1, RASSF2, JADE1, ATP2B4, CDC25B, ASTE1, NPC1, FBXO9, ABAT, CASP8, ZKSCAN1, CRBN, ORAI3, CSNK1G2, SFXN3, DNAAF2, ING4, CCDC28A, RBM41, LRRC8D, KIAA0556, CDK5, LUC7L3, VCL, ABHD10, HSD17B4, ACTN4, MBNL2, TSPO, ARMCX2, MTERF3, SH3BGRL, PALB2, NUSAP1, P4HTM, BMPR2, SLC4A7, FAM118A, ALMS1, ANKRA2, AKIP1, TIMM9, CTSB, IFT74, C9orf16, CDKN1B, SRSF8, BTN3A2, ANKH, SRSF11, ZNHIT6, TTC37, CEBPD, NARF, TDRD3, LYST, EZH1, AUH, SLC24A1, ZBTB18, ACYP2, PNISR, NMT2, KDM3A, MTR, APPL2, CENPT, PLA2G15, ZNF224, STK39, ATP2B1, ZNF747, USP19, DSN1, ASF1A, OXLD1, PIGF, TIA1, AP1B1, INSR, RBL2, NAA16, ALG8, AVPI1, TMEM39B, SCPEP1, IGBP1, TUBGCP4, GLRX5, TGIF1, HEXA, CLPX, LDLRAP1, ZBTB44, TARDBP, GID4, ANKRD36B, STX10